Organism: Homo sapiens
Source: Harmonizome dataset NIBR DRUG-seq U2OS MoA Box Gene Expression Profiles
Set type: drug perturbation
Association: gene-drug perturbation associations by differential expression of gene following drug perturbation
Measurement: gene expression by RNA-seq

Increased expression (4):
- CA3 (carbonic anhydrase 3)
- RSL24D1 (ribosomal L24 domain containing 1)
- RPS11 (ribosomal protein S11)
- RPL19 (ribosomal protein L19)

Decreased expression (1):
SAFB

Gene list: CB-99-NG16_0.1uM
Dose=0.1uM, Duvelisib, lipid kinase inhibitor targeting PIK3CD (Novartis, 50905713)
Link: https://pubchem.ncbi.nlm.nih.gov/compound/50905713
